# CPC009 A375 6H-BRD-K14027855-10.0

Organism: Homo sapiens
Source: Enrichr library LINCS L1000 Chem Pert
Set type: genes differentially expressed after treatment with a drug or compound
Resource: https://clue.io/

Up-regulated or higher (71):
- DMWD (DM1 locus, WD repeat containing)
- PRP4K (pre-mRNA processing factor kinase PRP4K)
- SYNGR3 (synaptogyrin 3)
- CCKAR (cholecystokinin A receptor)
- AMIGO2 (adhesion molecule with Ig like domain 2)
- ZNF148 (zinc finger protein 148)
- RAP1GAP (RAP1 GTPase activating protein)
- SLC14A2 (solute carrier family 14 member 2)
- AASS (aminoadipate-semialdehyde synthase)
- NOSIP (nitric oxide synthase interacting protein)
- TNK2 (tyrosine kinase non receptor 2)
- CMAS (cytidine monophosphate N-acetylneuraminic acid synthetase)
- NR0B2 (nuclear receptor subfamily 0 group B member 2)
- RBPMS (RNA binding protein, mRNA processing factor)
- CYP51A1 (cytochrome P450 family 51 subfamily A member 1)
- MAPRE3 (microtubule associated protein RP/EB family member 3)
- IL16 (interleukin 16)
- BIRC2 (baculoviral IAP repeat containing 2)
- UBE2C (ubiquitin conjugating enzyme E2 C)
- ERG (ETS transcription factor ERG)
- LIMCH1 (LIM and calponin homology domains 1)
- ADH5 (alcohol dehydrogenase 5 (class III), chi polypeptide)
- ESR1 (estrogen receptor 1)
- PTK2B (protein tyrosine kinase 2 beta)
- LARP1 (La ribonucleoprotein 1, translational regulator)
- ADCY2 (adenylate cyclase 2)
- LOC220594
- APOE (apolipoprotein E)
- PLS1 (plastin 1)
- ACKR1 (atypical chemokine receptor 1 (Duffy blood group))
- KIF5C (kinesin family member 5C)
- DCAF11 (DDB1 and CUL4 associated factor 11)
- CRBN (cereblon)
- CRAT (carnitine O-acetyltransferase)
- FLJ42627 (uncharacterized LOC645644)
- GPATCH1 (G-patch domain containing 1)
- POLD4 (DNA polymerase delta 4, accessory subunit)
- IL27RA (interleukin 27 receptor subunit alpha)
- DICER1 (dicer 1, ribonuclease III)
- EPOR (erythropoietin receptor)
- CCDC144A (coiled-coil domain containing 144A)
- PLCE1 (phospholipase C epsilon 1)
- CUL9 (cullin 9)
- PKP3 (plakophilin 3)
- NCK1 (NCK adaptor protein 1)
- NQO2 (N-ribosyldihydronicotinamide:quinone dehydrogenase 2)
- POLE2 (DNA polymerase epsilon 2, accessory subunit)
- CENPS (centromere protein S)
- GRN (granulin precursor)
- NPR2 (natriuretic peptide receptor 2)
- ITGB3 (integrin subunit beta 3)
- PDLIM4 (PDZ and LIM domain 4)
- NR0B1 (nuclear receptor subfamily 0 group B member 1)
- EPS8 (EGFR pathway substrate 8, signaling adaptor)
- APC2 (APC regulator of Wnt signaling pathway 2)
- TCP11L1 (t-complex 11 like 1)
- PPP1R14B (protein phosphatase 1 regulatory inhibitor subunit 14B)
- FAIM (Fas apoptotic inhibitory molecule)
- ADRA1A (adrenoceptor alpha 1A)
- AKT1 (AKT serine/threonine kinase 1)
- GHR (growth hormone receptor)
- NR3C1 (nuclear receptor subfamily 3 group C member 1)
- NKAPD1 (NKAP domain containing 1)
- NREP (neuronal regeneration related protein)
- CDKN2D (cyclin dependent kinase inhibitor 2D)
- EPS8L2 (EPS8 signaling adaptor L2)
- RHOV (ras homolog family member V)
- GTF2H3 (general transcription factor IIH subunit 3)
- NEU2 (neuraminidase 2)
- ICA1 (islet cell autoantigen 1)
- CORO1A (coronin 1A)

Down-regulated or lower (17):
AMDHD2, APPBP2, BAIAP3, CDK2, DHRS2, GFER, GM2A, IGL, IL1R1, LPGAT1, MELK, NPRL2, NTRK2, OXCT1, TMEM97, TNFRSF4, ZNF862
